Organism: Homo sapiens
Source: Enrichr library LINCS L1000 Chem Pert
Set type: genes differentially expressed after treatment with a drug or compound
Resource: https://clue.io/

Up-regulated or higher (206):
ABCA1, ACAN, ACAP1, ACO2, ADAM23, ADAMTS7, ADIPOR1, ADRA2A, AHCYL2, AKAP8L, AKR1B1, AMPH, ANGPTL2, ANKRD10, ANKRD17, ANXA4, AOC4P, AP2S1, APEH, APMAP, APOO, AQP1, ARHGAP35, ARL4D, ATP2B2,
ATP5F1D, AURKA, BAMBI, BBX, BCL6, BEX4, BMP4, BMP7, BSPRY, BTN3A3, C1QA, C2orf42, C5, CA7, CACNA1B, CALU, CALY, CASP8, CAT, CBX3, CCL25, CD44, CD52, CD93, CDC14B,
CDC42, CDKN1C, CEP104, CEP76, CFH, CHMP1B, CIAO3, CMC2, CNTNAP2, COL1A2, COL4A3, CPNE6, CPOX, CRABP1, CRHR1, CSF3R, CTF1, CTIF, CUL4A, CYLD, CYP46A1, DBI, DCAF4, DCTD, DDT,
DDX4, DGKG, DHFR, DHX40, DICER1, DIPK1A, DNM1, DR1, DSN1, DTNA, DTNB, DVL1, DYNC1LI2, EDA2R, EED, EEF2, EGFR, EHD2, EHMT2, EIF2S1, EML3, ENPP1, ESR1, FANCC, FECH,
FN1, FNBP1, FOSL2, FOXM1, FOXO1, FSCN1, GALNS, GLRA3, GOLGA2, GPR107, GPR50, GTF2E2, GUCA1B, H2BC10, H3C11, HAUS5, HCRT, HERC6, HEXA, HGD, HIC2, HIGD1B, HIGD2A, HINT1, HLA-DRA,
HNF4G, HNRNPAB, HSP90B1, HSPH1, IGHM, IMPG1, JAK3, KAT6A, KCNK1, KIAA0319, KIF5C, KLHL21, KLHL26, KNL1, KXD1, LIMCH1, LMO4, LRP2, MACF1, MPC2, MPIG6B, NPAS1, NPM1, NPRL2, NQO2,
NR4A2, NREP, NUP62, NUP93, NUSAP1, OXSR1, PHGDH, PKLR, PKP3, PLCB3, PLXNA1, PMS2P5, PNKP, PPM1H, PPP3CA, PRPF18, PTGES, PTK2B, PTMA, PTPRF, PWP1, RAD50, REEP4, REEP5, REG1CP,
RFC2, RFPL2, RFX1, RGS5, RHOV, RITA1, RNF167, RPA1, RPL13, RPL18, SLC19A4P, SLC22A1, SLC3A2, SOX11, SPACA9, SPPL2B, SPR, SSTR3, SUV39H1, TAF4, TCP10L3, TKFC, TLL2, UBE2C, UBE3B,
VWA7, WNT7A, WSB2, ZBTB3, ZNF174, ZNF586

Down-regulated or lower (197):
PPIA, EGFR, NUP133, ACTN3, PSME1, CD7, CDC14A, SCARB1, BBLN, CPNE6, USP6NL, TRIM2, C14orf93, RRN3, GNAT1, CIB2, UFM1, BID, DNAH3, FBN1, MIR9-1HG, ISL1, DNAJC9, C2, AQP4,
ADCY2, POP4, H2AC11, NOTCH1, PRLH, SKP1, FGFR1, GAS2L1, FAM163A, COX10, CD52, GUK1, ATP8A1, KNOP1, LRRC41, KIAA0509, RNMT, CACNA1A, JADE2, PTGS1, DAG1, C6orf120, ABCF2, RADX, DAB2,
AKT3, EMCN, CENPN, CD3E, LYRM1, FLAD1, COPB2, ELAVL4, CD86, B9D2, ZZEF1, ZNF821, FTSJ1, GTF3C1, DBP, DSCR4, LIPA, COPZ1, GUSBP11, FLJ21369, HESX1, C1D, CCL18, CFLAR, CYP4A11,
GALNT1, NOS2, EGOT, IFT122, SLC75A1, GABPB1-IT1, SNX7, EVA1B, FEM1B, ABCC3, FMO2, EIF3M, CHIC2, DAXX, EHMT1, BHMT2, ASAP3, SUGCT, EPB41L1, ALPL, TSPAN3, GAD2, PPFIBP2, BBIP1, TMEM109,
DCAF6, ADSS2, GRIN1, DUSP22, AKAP10, SLITRK2, CADM4, BNIP3L, TGFBR2, CARTPT, FOXJ1, CTAG2, LPCAT4, TMED10, NOLC1, SSTR4, IPO9, CDC25C, GNAS, CAPN1, TXNL4B, APBB2, APIP, GALE, BNC2,
RBM48, IDH3G, HILPDA, NOTCH2, DNASE2, AKR1C1, NAV2, HEBP1, GOLPH3, ZSCAN12, IFNW1, DKK3, MISP, H2AC15, CCL22, AKTIP, DTX2, CLEC5A, BTN3A1, DMRT1, BCL6, CLUL1, CCT2, RAB3A, NIBAN1,
AFM, SHB, DNAJC4, CDK13, CEP97, CD40, DPY19L2P2, ID4, ZYX, CHL1, EYA2, ELK1, HAND2, APBA3, ZSCAN16, CDK2, GALR3, FLJ20712, COLEC11, FAM193A, ABCG1, DMD, CCL5, HAUS6, CRY2,
BCLAF1, GLCE, GZMK, DNAJC6, EXTL1, DCK, HR44, FPR1, DUSP3, DHRS2, CHUK, PLEKHH3, KIT, FUBP1, KDSR, EXT2, IL6ST, TSC22D3, DNPH1, NR2F6, EMC9, CLDN18

Gene set: CPC005 HA1E 24H-bntx maleate-10.0
